Organism: Homo sapiens
Source: Harmonizome dataset Tahoe Therapeutics Tahoe 100M Perturbation Atlas
Set type: drug perturbation
Association: gene-drug perturbation associations by differential expression of gene following drug perturbation
Measurement: gene expression by RNA-seq

Increased expression (100):
- HSP90B1 (heat shock protein 90 beta family member 1)
- HSPA5 (heat shock protein family A (Hsp70) member 5)
- DNAJC3 (DnaJ heat shock protein family (Hsp40) member C3)
- MBNL2 (muscleblind like splicing regulator 2)
- SEC24D (SEC24 homolog D, COPII component)
- INTS6 (integrator complex subunit 6)
- SEC31A (SEC31 homolog A, COPII component)
- ERRFI1 (ERBB receptor feedback inhibitor 1)
- CANX (calnexin)
- COG6 (component of oligomeric golgi complex 6)
- P4HA1 (prolyl 4-hydroxylase subunit alpha 1)
- FNIP1 (folliculin interacting protein 1)
- DSCAM (DS cell adhesion molecule)
- GOLGA4 (golgin A4)
- AHI1 (Abelson helper integration site 1)
- FNDC3A (fibronectin type III domain containing 3A)
- ZMYM2 (zinc finger MYM-type containing 2)
- PJA2 (praja ring finger ubiquitin ligase 2)
- IFNGR1 (interferon gamma receptor 1)
- KDM6A (lysine demethylase 6A)
- GFPT1 (glutamine--fructose-6-phosphate transaminase 1)
- TTC3 (tetratricopeptide repeat domain 3)
- ARRDC3 (arrestin domain containing 3)
- COPB1 (coat protein complex I subunit beta 1)
- SUCO (SUN domain containing ossification factor)
- SSR1 (signal sequence receptor subunit 1)
- GBE1 (1,4-alpha-glucan branching enzyme 1)
- FHIP1A (FHF complex subunit HOOK interacting protein 1A)
- PHC3 (polyhomeotic homolog 3)
- HBS1L (HBS1 like translational GTPase)
- DIS3 (DIS3 exosome endoribonuclease and 3'-5' exoribonuclease)
- USP3 (ubiquitin specific peptidase 3)
- HIVEP3 (HIVEP zinc finger 3)
- PDK3 (pyruvate dehydrogenase kinase 3)
- TM9SF2 (transmembrane 9 superfamily member 2)
- UBR2 (ubiquitin protein ligase E3 component n-recognin 2)
- PLSCR2 (phospholipid scramblase 2)
- PDIA3 (protein disulfide isomerase family A member 3)
- MCTP2 (multiple C2 and transmembrane domain containing 2)
- PRRC1 (proline rich coiled-coil 1)
- PPP1CB (protein phosphatase 1 catalytic subunit beta)
- TSC22D2 (TSC22 domain family member 2)
- HELZ (helicase with zinc finger)
- BCLAF1 (BCL2 associated transcription factor 1)
- BIRC6 (baculoviral IAP repeat containing 6)
- HDLBP (high density lipoprotein binding protein)
- BNIP3L (BCL2 interacting protein 3 like)
- TMEM263 (transmembrane protein 263)
- ARHGEF12 (Rho guanine nucleotide exchange factor 12)
- UBL3 (ubiquitin like 3)
- EIF2AK3 (eukaryotic translation initiation factor 2 alpha kinase 3)
- PUM2 (pumilio RNA binding family member 2)
- MORF4L2 (mortality factor 4 like 2)
- HYOU1 (hypoxia up-regulated 1)
- KIZ (kizuna centrosomal protein)
- SCFD1 (sec1 family domain containing 1)
- SF3B1 (splicing factor 3b subunit 1)
- SEC24A (SEC24 homolog A, COPII component)
- PGM3 (phosphoglucomutase 3)
- TMED2 (transmembrane p24 trafficking protein 2)
- PRELID2 (PRELI domain containing 2)
- WDR26 (WD repeat domain 26)
- TENT2 (terminal nucleotidyltransferase 2)
- PDXDC1 (pyridoxal dependent decarboxylase domain containing 1)
- TBC1D23 (TBC1 domain family member 23)
- ESYT2 (extended synaptotagmin 2)
- CADPS2 (calcium dependent secretion activator 2)
- TMEM39A (transmembrane protein 39A)
- DIAPH3 (diaphanous related formin 3)
- RAPGEF1 (Rap guanine nucleotide exchange factor 1)
- FAT1 (FAT atypical cadherin 1)
- UAP1 (UDP-N-acetylglucosamine pyrophosphorylase 1)
- KLHL24 (kelch like family member 24)
- SRP54 (signal recognition particle 54)
- ZNF451 (zinc finger protein 451)
- LNX2 (ligand of numb-protein X 2)
- SEC23B (SEC23 homolog B, COPII component)
- SEC61A1 (SEC61 translocon subunit alpha 1)
- DNAJC25 (DnaJ heat shock protein family (Hsp40) member C25)
- P4HB (prolyl 4-hydroxylase subunit beta)
- SMAD3 (SMAD family member 3)
- CEP350 (centrosomal protein 350)
- RAB2A (RAB2A, member RAS oncogene family)
- TXNDC11 (thioredoxin domain containing 11)
- CALU (calumenin)
- LYSMD3 (LysM domain containing 3)
- PTEN (phosphatase and tensin homolog)
- USPL1 (ubiquitin specific peptidase like 1)
- COPA (coat protein complex I subunit alpha)
- UBR5 (ubiquitin protein ligase E3 component n-recognin 5)
- FANCI (FA complementation group I)
- DMXL2 (Dmx like 2)
- CAMTA1 (calmodulin binding transcription activator 1)
- MGAT5 (alpha-1,6-mannosylglycoprotein 6-beta-N-acetylglucosaminyltransferase)
- GALNT3 (polypeptide N-acetylgalactosaminyltransferase 3)
- RNF149 (ring finger protein 149)
- TRIP11 (thyroid hormone receptor interactor 11)
- PIBF1 (progesterone immunomodulatory binding factor 1)
- SFXN1 (sideroflexin 1)
- RBM33 (RNA binding motif protein 33)

Decreased expression (100):
B2M, EPSTI1, LYZ, LCN2, ZMYND8, IFI6, HLA-B, C6orf132, TPT1, MX2, PTMA, LOC102724023, GMDS, RABGAP1L, RNF213, SYNE2, IFI27, TMC5, PARP14, STAT1, RIGI, MX1, ITGA6, SP100, XAF1,
TMSB10, STS, TSHZ2, PLA2G2A, SPATA13, CHST11, IFIT3, SLC38A1, EPHB2, GAPDH, PLSCR1, MAML2, MT2A, ARHGAP26, PKM, SSH2, NPSR1, EIF2AK2, EGR1, JUN, RPL35A, EXT1, PRKCA, ATP11A, NCKAP5,
ELF3, RAB7A, ERBIN, GCLC, FTL, SLC12A2, H1-0, PTGR1, ZKSCAN1, HLA-A, GCC2, IFITM3, ETV6, RPL23, PMP22, RAD51B, KRT19, MSI2, TRIO, SNTB1, LLGL2, PERP, SQSTM1, EGLN3, NT5C3A,
RBM47, PARP4, MACC1, TRIM56, RPS19, ABCA1, MAP7, HLA-E, HLA-C, MPHOSPH8, MUC20, PATJ, SCD, IGFBP3, IFIT2, NKD1, TM4SF1, PGK1, ERC2, STAT3, MECOM, ASPH, ATP10B, CST3, MUC13

Gene set: Hesperidin_COLO 205
Hesperidin perturbation in COLO 205 cell line (Tahoe Therapeutics)
